Organism: Homo sapiens
Source: Harmonizome dataset NIBR DRUG-seq U2OS MoA Box Gene Expression Profiles
Set type: drug perturbation
Association: gene-drug perturbation associations by differential expression of gene following drug perturbation
Measurement: gene expression by RNA-seq

Increased expression (289):
TIMP1, SQSTM1, FTL, FTH1, RPL19, RPLP2, RACK1, EEF1D, NNMT, MT2A, GDF15, DDIT4, CEBPB, RPL3, RPL13A, RPS2, ITM2C, RPL37, UPP1, RPL7A, NUPR1, SUN3, EIF1, IL18, UBA52,
ATF4, BLVRB, TRIB3, GLRX, AVPI1, RPS9, BEST1, RPL28, NOP53, IMPDH2, SLC3A2, NPC2, RPL12, HMGA1, RPLP1, CASP4, FAU, PHGDH, RPL4, VGF, EIF4EBP1, CCL3, LAMA1, CDPF1, RPS19,
RSL24D1, RPL23, SOD2, SHC1, NBEAL1, RPL15, EIF3D, NME1-NME2, SCG5, CSTB, KISS1, DDIT3, DHRS3, CEBPD, RPL8, RPS15, SLC25A6, PFDN5, RPS18, RPL36, SLC1A5, EIF3K, CTSB, RPL38, SAT2,
BEX2, RPL6, MRPL13, CSTA, RPS11, HMOX1, RPL32, RPL9, RPL10A, UBC, CD63, MCEMP1, RNASEH2A, PHC2, CST3, SSR4, ID3, RPL27A, MAF, RPL41, RPL11, S100P, RPS28, HRNR, RPS7,
RPS4X, RPL26, GSTP1, RPS27, RPL5, RPS8, DMKN, CYGB, RPS25, CTSL, COX7C, NQO1, PRDX5, RPS24, ETHE1, SAA2, RPS17, RPS3, EIF3H, RPL35, RPL14, SLC7A11, ZNF593, RPL30, GRN,
RPS5, DUSP2, ERGIC3, PPP1R15A, ETV4, ECI1, UBXN1, AKR1A1, A2M, LGALS3BP, ACD, EIF3L, MYL12B, TPT1, COX4I1, TRIML2, BBC3, RPL31, COPRS, SERF2, GNPDA1, TRIP6, TRMT112, GSTO1, ESM1,
HDAC5, SNRPD2, RPS10, SESN2, MIMS2, PSME1, PSMB8, RPL18A, RPL29, RPS27A, ROBO4, COMT, LARP6, IFITM3, BLOC1S1, TSTD1, RPL35A, STX3, GPX4, UXT, CD22, TGM2, RPS21, PYCR1, HEXA,
C1S, PDLIM4, RPS6, CUTA, CCND2, KRT18, FOSL1, GNG11, COX6B1, UROD, AIMP2, TNFRSF10B, DCDC2C, PLK3, SLC25A3, SLPI, MAP2K3, MFGE8, RHOF, PCDHGA5, FKBP9, BTG1, PMEPA1, ARHGEF2, TBC1D10C,
EEF1B2, INSL4, IER5L, TMSB10, PFDN2, RELB, ERCC1, TCIM, PTP4A3, POLR1D, RPL34, TXNRD1, NECTIN4, ASS1, HS1BP3, KLHL26, CHAC1, RPS13, PCBP2, GRHPR, PARS2, ORAI3, RPS3A, MYL6B, GPNMB,
SLC27A1, YPEL3, RAPGEF3, RNASEK, IL6, RPL37A, CORO2B, MUC12, MRNIP, MPG, SLC48A1, EEF1AKMT4, AIG1, CITED2, EIF3F, ZNF90, KANK3, SLC43A1, RPS15A, RPS16, OLR1, RPL22L1, CHMP2A, COX6A1, RPL22,
ALOXE3, SMPDL3B, DUSP5, ETV5, ZYX, ANG, VGLL3, CATSPER1, ITGB5, DOK5, ITGA3, COMMD6, TNNI3, PLEKHF1, RDH10, ATP5MC2, GPR137B, TPST1, LARP1, KLHDC7B, LRP10, MAFF, OSCAR, PHLDA3, CCL4L2,
PLCD3, MDK, LETM2, MZT2A, KIFC3, OLAH, ERP29, ATP6V0B, HERPUD1, ABHD4, SLC25A5, BTN3A3, SERP1, PTPRU

Decreased expression (242):
RRM2, CPA4, TPM1, KRT75, PDLIM1, MCM3, DNAJC9, COTL1, JPT1, TMSB4X, CDCA5, MELK, NPPB, EDN2, PFDN1, FANCA, CNN1, COL1A1, FEN1, NES, DHRS2, MTCH1, CENPM, MAB21L4, MYBL2,
UBE2C, TPI1, SCD, AP1M2, ACTG1, CDC45, CDC6, DNMT1, BIRC5, STMN1, POLA2, WNT11, HSPA1A, BMP4, POLR3K, TK1, NF2, GINS2, CSE1L, MCM5, KRT80, SNRNP25, TGFBI, GINS1, CNN3,
HNRNPD, DTYMK, TUBB, MYL6, CCNE1, XPO1, PLEKHG3, REXO2, L1CAM, SRSF2, SH3D19, ZWINT, THY1, HSPB1, TUBB4B, E2F1, C1QTNF2, MTHFD1, DEF8, STRA6, DPYSL3, YWHAQ, HRCT1, TUBG1, MRPL14,
LOC112694756, CRABP2, TFDP1, PGK1, CXCL14, CDKN3, KIF15, GLS2, CYCS, MCM4, EEF1A2, CLDN4, E2F2, ASF1B, HNRNPAB, GLO1, TOP2A, ATOX1, CA12, PKIB, LRR1, HACD3, TEDC2, SDC1, MCM7,
DSN1, MAGED1, DNAJA1, KDM1A, ACYP1, BRCA1, PKMYT1, TUBA1B, P4HA2, KATNAL1, ANXA2, NUP62, HAPLN1, HMGB2, CCT7, PGRMC1, CALM2, MCM6, PCLAF, LMCD1, GSTM4, KPNB1, HJURP, SRSF3, RANBP1,
ESPL1, TRIP13, SOAT2, SDF2L1, NREP, PRDM2, CDT1, GLIPR2, PSMC3IP, HSP90AA1, SLBP, XRCC6, PSMD2, POLR1B, TAGLN, CLSPN, SHMT1, YWHAH, ORC6, RHBDL3, FOXS1, TACC3, CDKN2D, PHLDA1, ITGAE,
NUCKS1, FSTL1, LDHA, LPIN1, HNRNPDL, SUMO2, ERG28, CALB2, KREMEN2, GP6, GINS3, PARP2, MICOS10, TMPO, HNRNPA2B1, CBX1, NCAPH2, RIC1, MCAM, PLCE1, MOB3B, KTN1, MAP1B, ARHGEF39, HNRNPC,
TMEM271, CENPX, VPS72, COL16A1, SLC12A7, MICA, ZCCHC24, SPARC, PDZD2, SETD2, ANLN, FANCI, TMEM14A, ZXDB, PSMC3, MYH10, UNG, COASY, DNAJC5, PTGES3, CAPN2, POP7, SERBP1, AFMID, DONSON,
SVIP, TCF19, FANCD2, SLC25A15, RASSF4, CKLF, GJD3, PPP1CC, B4GALNT4, POTEF, TRA2B, KIF2C, ABCA13, RUSC1, HAUS8, ATP8B3, TMEM97, CENPW, CENPU, CS, FBXO5, CHTF18, CHAF1A, ADAMTS6, ARHGAP11A,
VCP, CREB3L1, RAN, CLIC3, WDR76, PLCB3, ATP1B1, ZCCHC17, HNRNPU, TCP11L1, ARSI, LCTL, ICMT, RRM1, KIF23, NSD2, BAZ1B

Gene list: BD-81-LB65_10uM
Dose=10uM, Azd-4547, FGFR1 gene inhibitor targeting FGFR1 (Novartis, 51039095)
Link: https://pubchem.ncbi.nlm.nih.gov/compound/51039095
